Up-regulated Genes In The Heart Of Dox Treated FRDAkd Mice At 3 Wk GSE98790
Homo sapiens, Enrichr library HDSigDB Human 2021

Study: GSE98790
Set type: gene signatures collected for Huntington's disease research
Resource: https://www.hdinhd.org/

Genes (26):
LGALS3BP, NMRAL1, MS4A6A, HMOX1, GCLM, PACRG, NME5, ARRDC4, SLC40A1, CLEC4D, USP18, LGALS3, IRF9, CLEC6A, ICAM1, IFIT3, APOD, TMEM100, CD68, ITGB3BP, TYROBP, MS4A6E, CD63, SLC11A1, USP41P,
CCL21
